Gene list: GPR56 knockdown 96h HEPG2
Species: Homo sapiens
Database: Enrichr library L1000 Kinase and GPCR Perturbations
Set type: genes differentially expressed after knockdown, knockout, mutation or overexpression of the named gene
Resource: https://clue.io/

Up-regulated or higher (300):
KLF17P1, XIST, C6orf47, NUDT7, MYO5A, BTN2A3P, FLJ13224, GPR37L1, EMC3, LHB, INHA, GSTZ1, SRPK3, SIRT5, MRE11, TTC12, GNAT1, SMNDC1, SIRT2, GDF2, CYP11A1, EXOC7, JAK3, FOXL1, SH2D3C,
OXA1L, TULP1, RAB7A, CDC73, GIP, PNPLA2, CHAC1, DNASE1, PRKD1, LINC00115, HTR7P1, ZNF614, SCN4A, CSNK1G1, PIGQ, LZTS1, LOC647070, FLJ11710, FAM186A, ADRB1, APOBEC3F, NENF, ARSD, CPLX2, RAX,
PRDM16, IQSEC2, UBA6, CTNS, NDOR1, MC2R, ENTPD2, APOBEC2, CHRNE, CLDN9, SOX15, CD180, RPLP1, SLC35F6, ASB7, VAC14, KCNA6, ZNF442, GH2, P2RX6, LILRB3, UTF1, TTLL5, CHST8, TBX4,
PDE11A, OR3A2, TIMM8A, NUDT9, BOK, PRKN, PSORS1C1, ALX3, PRPH2, DNASE1L2, STAM2, RPA4, ASIC4, ZNF235, DCAF13, HS3ST3B1, SGCD, VPS11, C5AR2, OTOF, CHRND, ST3GAL4, POFUT2, ABHD8, PDX1,
MR1, RPL23AP53, CCDC134, ATXN2L, NFKBIE, C3orf18, P2RX2, NPY6RP, IGH, THAP3, OPRD1, MIP, RPS6KB1, SLC2A11, PBRM1, COQ7, FKBPL, CADM4, SMUG1, SUPT7L, KIF13A, REEP2, ZNF224, NPAS1, LFNG,
PHOX2A, FASLG, ZBTB7B, AVPR1A, HEXA-AS1, PXMP4, HERC2P3, MAP3K13, DISC1, REM1, PCDHA3, RPL32, TCL6, GLP1R, FAIM2, WSCD2, ZCWPW1, LOC100129648, LGALS13, PPAN, PIN4, CACNA1F, RPS4X, CES1P1, TPT1,
RBMS3, KIF26B, IRGC, OR7E19P, DNAJC28, PTAFR, MTHFR, DDR1-DT, ST3GAL5, YJU2B, N4BP2L1, SNX16, MYOG, BMP3, ATP2B3, OR7A17, CACNG1, MIER2, LOC100294145, LILRB1, ATG7, XCR1, RNF139, CYSLTR1, TAPT1,
UBC, TBX2, RPS18, KLHL4, ETV3, POU6F1, ADRB2, SGK2, RPS10, LRRC23, LOC145678, RASAL2, SLC15A3, LMX1B, IQCK, HSD3B1, TRADD, WNT8B, RHO, GRK3, FAM182B, AQP6, CACNA1S, GPR25, DRD2,
MAGEB3, ZNF234, AP5S1, FAM149B1, HIVEP3, ACHE, SIX5, ALG12, ALOXE3, BEST1, NECTIN1, PFKFB1, AHCTF1, CELF3, CEMP1, BAIAP2, MED14, NRP2, EPB41L4A-DT, HCG4, RBMS2, CCL25, TMLHE, TACR1, RPGRIP1,
KIAA1654, TEX41, LOC100130741, DRD3, ZBP1, STAP2, ZSCAN26, BLZF1, SCAPER, AKIRIN2-AS1, NOP14-AS1, C22orf31, RGS6, SOX30, HYDIN, PRDM9, TAOK2, HLCS, VENTXP1, CRX, LINC00328, CTAGE11P, ZBTB22, MUSK, CEP104,
LOC729799, CRYGA, MAK, NLGN3, GCM1, ETV7, OR7C1, NTN3, OR10C1, TBC1D22A, UCP3, LBX1, ZSCAN5A, MUS81, TSGA10, TBX10, NCF1C, PIN1P1, RUFY3, H2BC11, RTL10, MYL10, PDIA2, B3GALT1, MAMLD1,
HCRTR1, HYAL4, CEP162, PPY2P, MYH13, CFAP410, RARB, PRY, LARGE1, SEC14L4, TREX2, FBXO24, SLC14A2, KIR2DL1, LINC01711, PCYT1B, RBP3, HTR1D, SPAG11A, PSD, DDX4, FGF18, ZFTRAF1, RBMXL2, NKX2-8

Down-regulated or lower (300):
AAAS, AAR2, ABHD10, ACAP2, ACOT11, ACRV1, ACTR1A, ACVR1B, ADAMTS8, ADGRG1, AFF2, AGO1, AMH, ANP32A, ANXA2, APAF1, APEX1, ARHGAP1, ARHGAP11A, ARMC7, AVL9, BAZ2A, BCORL1, BLTP1, BLTP2,
BLVRA, BMP4, BUB1, BUB3, CACNG5, CAMKK2, CAPN11, CCDC25, CCT5, CDK10, CDK5RAP2, CEP97, CER1, CHRNA10, CNDP2, CNOT9, COPZ1, CRK, CSNK1E, CTDP1, CUL2, DCAF15, DCAF17, DCAKD, DCC,
DCP1A, DDX3Y, DGKQ, DHX34, DHX35, DIS3, DMC1, DPF3, DPYSL2, DRG2, EDRF1, EGR1, EPB41, ERCC6L, ETFB, EXOSC2, FAM120A, FAM204A, FAM222B, FAM224A, FBXL15, FBXL18, FBXO41, FLOT2, FRMD1,
FRMD8, FSHR, FSTL4, FUBP1, FZR1, GALR2, GDF15, GFI1B, GIPR, GLE1, GMEB2, GNAS, GOSR1, GP6, GPR107, GPR132, GPR45, H2AP, H2BC15, HAUS5, HECW1, HNRNPA0, HNRNPA1, HNRNPA3, HNRNPA3P1,
HNRNPM, HOXD13, ICMT, IFNA6, IFT122, IKZF2, INPP5B, INTS15, IP6K1, KDM4D, KEAP1, KHDC4, KIF20B, KLHL12, KLHL22, KRI1, LAP3, LATS1, LCAT, LCOR, LETM1, LINC00339, LINC01963, LMAN2, LOC100506469,
LOC157562, LOC79999, LOXL3, LPAL2, LPCAT3, LRRC14, LRRN2, LRTM1, LY6G6E, MADD, MAFK, MAP7D3, MAST2, MBD2, MCAT, MECR, MED22, MED27, MED8, MFAP3, MIEF1, MLLT10, MMP27, MRPS18C, MT4,
MTF2, NACA2, NCBP1, NOL10, NOP56, NPDC1, NRF1, NSMCE4A, NSUN7, NUDCD3, NUP133, NUP188, NUP214, NUP93, NUS1P3, OBI1, OCLM, OPA1, OR1G1, OR2S2, OR6A2, OSBPL7, OSGIN2, PAPOLG, PATZ1,
PCDHA2, PCNP, PCNX2, PCSK6, PFN1, PHKG2, PIAS2, PKD2L2, PLCH1, PLOD3, POLDIP3, POLR1F, POLR2A, PPM1F, PRDM4, PREX2, PRKY, PRMT2IP, PSG11, PSMD1, PVT1, QTRT2, RAD54L2, RAN, RANGAP1,
RBBP4, REXO4, RNF216, RNF40, RNF8, RORB, RPL22, RPL34, RPL5, RPS6, RPUSD2, SAFB, SART3, SBF1, SBNO1, SCLY, SENP3, SETX, SF3A3, SGTA, SHBG, SHH, SIRT6, SKP1, SLC13A4,
SLC25A22, SLC34A1, SLC5A2, SLC8A1, SLC9A8, SLTM, SMARCC1, SMARCD1, SMG6, SMG7, SNAPC4, SNRNP40, SNRPA1, SNTG2, SNW1, SNX6, SOX12, SP3P, SPATA6L, SPR, SRF, SSNA1, SSTR4, STMN1, SUPT6H,
TACC1, TAS2R4, TBC1D13, TBL1Y, TCP1, TEX13B, TEX28, TGOLN2, TMEM183A, TMEM209, TMEM222, TMSB10, TOP3A, TRAP1, TRD, TRMU, TRPM3, TTC19, TTC21B, TUBA1C, TXLNA, UBE2L3, UBOX5, USP2, USP22,
USP39, UTY, VPS13A, WAPL, WNT16, WRAP53, XAB2, XRCC6, YTHDC2, YY2, ZBED4, ZBTB24, ZBTB6, ZCCHC4, ZFY, ZIC4, ZMYM4, ZMYM6, ZNF280B, ZNF460, ZNF510, ZNF549, ZNF550, ZNF771, ZZEF1
